Gene list: Monocyte-Derived M-Csf Il-4 Tnf-A GSE143170 1
Species: Homo sapiens
Database: Enrichr library RNAseq Automatic GEO Signatures Human
Study: GSE143170
Set type: genes differentially expressed between conditions of a GEO RNA-seq study

Up-regulated or higher (250):
ABCA1, ABHD4, AC011380.8, AC090094.1, ACSL1, ACTA2, AFAP1L1, AGTRAP, AKR1A1, ALDH1L2, AMPD2, APLP2, APOBEC3C, APOE, ARL11, ARMCX1, ARRDC3, ATP6V0A1, ATP6V0C, ATP6V0E2, AZU1, BAG3, BBLN, BCAT1, BLVRB,
BSCL2, C5AR1, CA2, CALU, CALY, CAPN11, CCDC149, CCL3, CCND3, CD14, CD4, CD84, CD99, CDA, CDK16, CDKN3, CEBPB, CEPT1, CHEK1, CKAP4, CLEC5A, CLIP4, CLPB, CLSTN3, CMAS,
COASY, CRTAM, CSTA, CSTB, CTSA, CTSB, CTSD, CTSL, CYBRD1, DDAH2, DDIT4, DENND1A, DHRS3, DMXL2, DPEP2, DPP7, DRAM2, DUSP6, ECM1, EGFL7, EPDR1, EPHX1, FAH, FAM234A, FAS,
FBXL5, FCGR2A, FGD4, FN1, FNDC3B, FTL, GAA, GALC, GBP2, GDE1, GGT1, GHDC, GIMAP4, GIPC3, GLA, GLMP, GLUL, GNS, GPR84, GUSB, GXYLT1P4, HAGHL, HCST, HEBP1, HEG1,
HEXB, HK2, HK3, HMGCL, HSD17B14, IFI27L1, IFI27L2, IFI44, IFIT1, IFITM10, IL17RA, IL18, IL6, INTS10, ITGA3, ITGB5, KANK2, KIF21B, LAMP1, LGALS8, LILRA6, LILRB4, LMAN2L, LPL, LRP1,
LRPAP1, LTC4S, MAFB, MAPK13, MARCO, MBNL2, MCTP1, MCU, MNDA, MPI, MPP1, MS4A4A, MS4A6A, NCEH1, NCS1, NFAM1, NHLRC3, NHSL3, NOTCH3, NPC1, NR1H3, NUCB1, ODAD3, OSCAR, OTUB2,
OXR1, P2RX1, P4HA1, PACC1, PAG1, PAQR5, PC, PCYOX1L, PDE2A, PDK3, PDLIM4, PFKM, PIGT, PIK3AP1, PILRA, PLA2G15, PLD1, PLD3, PLOD3, PLTP, PLXND1, PNKD, PNPLA3, PPFIA3, PRNP,
PTGR1, PTPN22, PTTG1, PYGL, RAB20, RANBP9, RDH11, REEP4, RGL3, RHBDD2, RNASE1, RP11-295K3.1, RRAGD, RRAS, RUSF1, S100A9, SCARB2, SCPEP1, SEMA4A, SERPINA1, SESN1, SGTB, SH3BP5, SIAE, SIGLEC7,
SIGLEC9, SIL1, SLC12A4, SLC16A5, SLC29A1, SLC31A1, SLC35A1, SLC37A4, SLC4A8, SLC67A1, SLC7A7, SMPDL3A, SNAPC3, SNX2, SOWAHD, SPATA7, SPNS1, SPTAN1, SRGAP3, STARD4, SULT1A1, SYNC, TBC1D2, TCEAL9, TCN2,
TEC, TGFBI, TGM2, THBD, TMEM130, TMEM140, TMEM266, TMEM53, TNC, TNFRSF21, TNFSF12, TNFSF8, TNS1, TP53INP2, TREM1, TRIB3, TRIM22, TSPAN4, TYROBP, VAMP4, VAMP5, VAT1, VNN1, YARS1, ZNF438

Down-regulated or lower (250):
A4GALT, ABCA6, ABHD17C, ACTL10, ADAM23, AEBP2, AHR, AKAP11, ALDH1A2, ALDH1A3, ALG13, ALMS1, ANKRD18A, AP1S3, APBA3, ARHGAP22, ARHGAP45, ASB6, ATP6V0A2, ATP7B, AUH, B3GALT6, BAZ1A, BBS10, BIRC3,
BLOC1S6, BMERB1, BMI1, BUD13, C10orf105, CAMKK2, CARD10, CASP2, CASS4, CCDC71L, CCL17, CCNG2, CCR7, CD1E, CD207, CDH1, CDH2, CDR2, CDR2L, CECR2, CENPBD2P, CERK, CFAP73, CHMP4A, CHST7,
CHURC1, CMTM6, COCH, COX20, CPT1A, CRIM1, CTNS, CTTNBP2NL, CXCR1, CYLD, DAPP1, DCUN1D3, DDX46, DEPP1, DHX9, DIDO1, DSG2, DTX1, DUS3L, DYNC1LI1, DYRK2, EBI3, EDEM1, EHD1, EHF,
ELOVL7, EXO5, EXOSC6, EZH2, FADS3, FAM120A, FAM120AOS, FAM241A, FANCL, FHL2, FNIP2, FTCDNL1, GAREM2, GCSAM, GP1BA, GPR160, GRK3, GUCA1A, HDAC1, HID1, HMGN2P46, HNRNPM, HNRNPU, HSH2D, IL17RB,
IL1R1, INPP5K, JAK1, KAT6B, KCTD5, KCTD6, KDM4C, KLF12, KLHL22, KTN1, LAD1, LAMP3, LONRF1, LRRC8B, LRRK1, LSM6, LSR, LYST, MAGED2, MAGEF1, MAN1A1, MAP3K13, MARCKSL1, MBNL1, MCM9,
MGA, MGAT4A, MICU2, MIMS2, MIS18BP1, MOB3A, MSL3, MTDH, MTFMT, MTG1, MYCL, N4BP2, N4BP3, NCCRP1, NCOA2, NCOA3, NCOA5, NEDD4L, NFKB1, NOL4L, NUB1, OBSL1, ORAI2, OTUD6B, PAFAH1B3,
PAGR1, PALLD, PCBD2, PIGM, PLAAT3, PLAT, PLPP1, PLPP6, PM20D2, POLR2J, POMK, PPP1R13B, PRKCZ, PRXL2C, PSEN2, PSTPIP2, PTPN2, RAB30, RABIF, RAD51C, RANBP6, RASAL1, RBM3, RBM8A, RELB,
RFX5, RMI1, RNF24, RNF34, RNFT1, RTN1, RYK, SCAP, SCN5A, SELPLG, SEPHS1, SHF, SHISA9, SIGLEC10, SINHCAF, SIRT1, SIX5, SKIL, SLC30A4, SLC38A1, SLC38A2, SLC39A6, SMG6, SMPD2, SNX20,
SOCS4, SRGAP1, SRSF8, SS18, STK10, STX7, SYNJ2, TAF9B, TASL, TBCC, TCP11L1, TIAM1, TIFAB, TIPE1, TLR6, TMEM123, TMEM131L, TMPPE, TMPRSS2, TNFAIP8, TNFRSF11B, TNFRSF4, TOE1, TRA2B, TRAPPC2,
TRIM26, TRIM69, TSPAN33, TVP23A, UBTD2, UBTF, UPF2, USP11, UTP20, UVRAG, VOPP1, VPS51, WDR48, WNT5A, WWC3, ZBTB33, ZCCHC8, ZNF22, ZNF252P, ZNF281, ZNF33B, ZNF41, ZNF518B, ZNF641, ZNF704
